Organism: Homo sapiens
Source: Harmonizome dataset CMAP Signatures of Differentially Expressed Genes for Small Molecules
Set type: small molecule perturbation
Association: gene-small molecule associations by differential expression of gene following small molecule perturbation
Measurement: gene expression by microarray

Increased expression (100):
- ARNT (aryl hydrocarbon receptor nuclear translocator)
- MAFF (MAF bZIP transcription factor F)
- SQSTM1 (sequestosome 1)
- ZNF329 (zinc finger protein 329)
- STRN (striatin)
- PPIL2 (peptidylprolyl isomerase like 2)
- ARHGEF2 (Rho/Rac guanine nucleotide exchange factor 2)
- ETV5 (ETS variant transcription factor 5)
- DDIT4 (DNA damage inducible transcript 4)
- COA1 (cytochrome c oxidase assembly factor 1)
- HSPA6 (heat shock protein family A (Hsp70) member 6)
- INHBE (inhibin subunit beta E)
- LARP6 (La ribonucleoprotein 6, translational regulator)
- DUSP10 (dual specificity phosphatase 10)
- ICAM1 (intercellular adhesion molecule 1)
- ISG20 (interferon stimulated exonuclease gene 20)
- TXNIP (thioredoxin interacting protein)
- BHLHE40 (basic helix-loop-helix family member e40)
- NUPR1 (nuclear protein 1, transcriptional regulator)
- HERPUD1 (homocysteine inducible ER protein with ubiquitin like domain 1)
- N4BP2L2 (NEDD4 binding protein 2 like 2)
- TNFRSF10B (TNF receptor superfamily member 10b)
- SRCAP (Snf2 related CREBBP activator protein)
- DYRK3 (dual specificity tyrosine phosphorylation regulated kinase 3)
- TRIB3 (tribbles pseudokinase 3)
- SLC1A4 (solute carrier family 1 member 4)
- SGSH (N-sulfoglucosamine sulfohydrolase)
- GADD45A (growth arrest and DNA damage inducible alpha)
- TSC22D3 (TSC22 domain family member 3)
- JUN (Jun proto-oncogene, AP-1 transcription factor subunit)
- H2BC11 (H2B clustered histone 11)
- SH3BP2 (SH3 domain binding protein 2)
- CLGN (calmegin)
- H3C2 (H3 clustered histone 2)
- ST3GAL5 (ST3 beta-galactoside alpha-2,3-sialyltransferase 5)
- FOSL2 (FOS like 2, AP-1 transcription factor subunit)
- ZNF165 (zinc finger protein 165)
- ZNF606 (zinc finger protein 606)
- NFKB2 (nuclear factor kappa B subunit 2)
- H2BC17 (H2B clustered histone 17)
- MED6 (mediator complex subunit 6)
- RELB (RELB proto-oncogene, NF-kB subunit)
- PPP1R15A (protein phosphatase 1 regulatory subunit 15A)
- DDIT3 (DNA damage inducible transcript 3)
- AKR1C1 (aldo-keto reductase family 1 member C1)
- ATF3 (activating transcription factor 3)
- CD55 (CD55 molecule (Cromer blood group))
- MAP1B (microtubule associated protein 1B)
- NFKBIA (NFKB inhibitor alpha)
- C14orf93 (chromosome 14 open reading frame 93)
- PNRC1 (proline rich nuclear receptor coactivator 1)
- TNFAIP3 (TNF alpha induced protein 3)
- ETS2 (ETS proto-oncogene 2, transcription factor)
- PHLDA1 (pleckstrin homology like domain family A member 1)
- CYLD (CYLD lysine 63 deubiquitinase)
- CEP164 (centrosomal protein 164)
- FZR1 (fizzy and cell division cycle 20 related 1)
- GEM (GTP binding protein overexpressed in skeletal muscle)
- VEGFA (vascular endothelial growth factor A)
- NCAPH2 (non-SMC condensin II complex subunit H2)
- SWAP70 (switching B cell complex subunit SWAP70)
- MAP3K12 (mitogen-activated protein kinase kinase kinase 12)
- CEMIP (cell migration inducing hyaluronidase 1)
- GRB7 (growth factor receptor bound protein 7)
- SMAD3 (SMAD family member 3)
- MARS1 (methionyl-tRNA synthetase 1)
- VIPR2 (vasoactive intestinal peptide receptor 2)
- PMAIP1 (phorbol-12-myristate-13-acetate-induced protein 1)
- IRS2 (insulin receptor substrate 2)
- GLS (glutaminase)
- H2BC21 (H2B clustered histone 21)
- CCNG2 (cyclin G2)
- MIA2 (MIA SH3 domain ER export factor 2)
- FOS (Fos proto-oncogene, AP-1 transcription factor subunit)
- OSGIN1 (oxidative stress induced growth inhibitor 1)
- EGR1 (early growth response 1)
- CHAC1 (ChaC glutathione specific gamma-glutamylcyclotransferase 1)
- GADD45B (growth arrest and DNA damage inducible beta)
- SLC7A11 (solute carrier family 7 member 11)
- AKR1C2 (aldo-keto reductase family 1 member C2)
- KLHL24 (kelch like family member 24)
- GTPBP2 (GTP binding protein 2)
- TRIM36 (tripartite motif containing 36)
- NFIL3 (nuclear factor, interleukin 3 regulated)
- AMOTL2 (angiomotin like 2)
- TRA2A (transformer 2 alpha homolog)
- SH3BGR (SH3 domain binding glutamate rich protein)
- MBNL2 (muscleblind like splicing regulator 2)
- HMOX1 (heme oxygenase 1)
- RNF41 (ring finger protein 41)
- AREG (amphiregulin)
- DNAJB9 (DnaJ heat shock protein family (Hsp40) member B9)
- KLF6 (KLF transcription factor 6)
- CYP1A2 (cytochrome P450 family 1 subfamily A member 2)
- SLC7A2 (solute carrier family 7 member 2)
- CYP1A1 (cytochrome P450 family 1 subfamily A member 1)
- DBP (D-box binding PAR bZIP transcription factor)
- SAMD4A (sterile alpha motif domain containing 4A)
- PPP4R3A (protein phosphatase 4 regulatory subunit 3A)
- CSNK1G1 (casein kinase 1 gamma 1)

Decreased expression (99):
- ADGRA3 (adhesion G protein-coupled receptor A3)
- ARB2A (ARB2 cotranscriptional regulator A)
- ARMC7 (armadillo repeat containing 7)
- ASB9 (ankyrin repeat and SOCS box containing 9)
- BAK1 (BCL2 antagonist/killer 1)
- BAX (BCL2 associated X, apoptosis regulator)
- BCL9 (BCL9 transcription coactivator)
- BMP4 (bone morphogenetic protein 4)
- BRINP3 (BMP/retinoic acid inducible neural specific 3)
- C1orf115 (chromosome 1 open reading frame 115)
- C9orf40 (chromosome 9 open reading frame 40)
- CCNE1 (cyclin E1)
- CCNE2 (cyclin E2)
- CERK (ceramide kinase)
- CHUK (component of inhibitor of nuclear factor kappa B kinase complex)
- CILK1 (ciliogenesis associated kinase 1)
- CPTP (ceramide-1-phosphate transfer protein)
- CROT (carnitine O-octanoyltransferase)
- CTSV (cathepsin V)
- DIP2A (DIP2 acetate--CoA ligase A)
- DTX4 (deltex E3 ubiquitin ligase 4)
- DUSP8 (dual specificity phosphatase 8)
- DYNC2H1 (dynein cytoplasmic 2 heavy chain 1)
- E2F8 (E2F transcription factor 8)
- EGLN3 (egl-9 family hypoxia inducible factor 3)
- EOGT (EGF domain specific O-linked N-acetylglucosamine transferase)
- ERCC6L (ERCC excision repair 6 like DNA helicase)
- FAR2 (fatty acyl-CoA reductase 2)
- FMO4 (flavin containing dimethylaniline monoxygenase 4)
- FPGT (fucose-1-phosphate guanylyltransferase)
- GCHFR (GTP cyclohydrolase I feedback regulator)
- GHR (growth hormone receptor)
- GINS3 (GINS complex subunit 3)
- GINS4 (GINS complex subunit 4)
- GLB1L2 (galactosidase beta 1 like 2)
- GPALPP1 (GPALPP motifs containing 1)
- GPR137B (G protein-coupled receptor 137B)
- GPR19 (G protein-coupled receptor 19)
- GPRASP3 (G protein-coupled receptor associated sorting protein family member 3)
- GUSBP3 (GUSB pseudogene 3)
- HIRA (histone cell cycle regulator)
- HPS6 (HPS6 biogenesis of lysosomal organelles complex 2 subunit 3)
- HSPA2 (heat shock protein family A (Hsp70) member 2)
- IMP3 (IMP U3 small nucleolar ribonucleoprotein 3)
- KCNJ3 (potassium inwardly rectifying channel subfamily J member 3)
- KDM5C (lysine demethylase 5C)
- KIF3A (kinesin family member 3A)
- KIFC1 (kinesin family member C1)
- LCP1 (lymphocyte cytosolic protein 1)
- LMNB1 (lamin B1)
- LOC100287590
- LRFN4 (leucine rich repeat and fibronectin type III domain containing 4)
- LRIG1 (leucine rich repeats and immunoglobulin like domains 1)
- LY6G5C (lymphocyte antigen 6 family member G5C)
- MAGEH1 (MAGE family member H1)
- MAP3K20 (mitogen-activated protein kinase kinase kinase 20)
- MAP6D1 (MAP6 domain containing 1)
- MAPKAP1 (MAPK associated protein 1)
- MCM10 (minichromosome maintenance 10 replication initiation factor)
- METTL2B (methyltransferase 2B, tRNA N3-cytidine)
- MMP9 (matrix metallopeptidase 9)
- MTERF1 (mitochondrial transcription termination factor 1)
- MTHFSD (methenyltetrahydrofolate synthetase domain containing)
- NACC2 (NACC family member 2)
- NAGPA (N-acetylglucosamine-1-phosphodiester alpha-N-acetylglucosaminidase)
- NAP1L2 (nucleosome assembly protein 1 like 2)
- NPY1R (neuropeptide Y receptor Y1)
- PCF11 (PCF11 cleavage and polyadenylation factor subunit)
- PDZD8 (PDZ domain containing 8)
- PER3 (period circadian regulator 3)
- PFDN6 (prefoldin subunit 6)
- PGP (phosphoglycolate phosphatase)
- POP1 (POP1 ribonuclease P/MRP subunit)
- POTEKP (POTE ankyrin domain family member K, pseudogene)
- PPP1R10 (protein phosphatase 1 regulatory subunit 10)
- PPP1R3C (protein phosphatase 1 regulatory subunit 3C)
- RANBP6 (RAN binding protein 6)
- RBL1 (RB transcriptional corepressor like 1)
- RBM12 (RNA binding motif protein 12)
- RFWD3 (ring finger and WD repeat domain 3)
- RIBC2 (RIB43A domain with coiled-coils 2)
- SIRT2 (sirtuin 2)
- SLC16A6 (solute carrier family 16 member 6)
- SLC27A6 (solute carrier family 27 member 6)
- SLC35C1 (solute carrier family 35 member C1)
- SOBP (sine oculis binding protein homolog)
- STIMATE (STIM activating enhancer)
- TIMM50 (translocase of inner mitochondrial membrane 50)
- WDCP (WD repeat and coiled coil containing)
- WDR76 (WD repeat domain 76)
- XRCC2 (X-ray repair cross complementing 2)
- ZMAT3 (zinc finger matrin-type 3)
- ZNF107 (zinc finger protein 107)
- ZNF160 (zinc finger protein 160)
- ZNF271P (zinc finger protein 271, pseudogene)
- ZNF430 (zinc finger protein 430)
- ZNF611 (zinc finger protein 611)
- ZNF652 (zinc finger protein 652)
- ZNF721 (zinc finger protein 721)

Set: rottlerin-941
